BRD-K42918627_GSK-2126458_MCF7_24_h_1.11_um
Homo sapiens, Harmonizome dataset LINCS L1000 CMAP Signatures of Differentially Expressed Genes for Small Molecules

Set type: small molecule perturbation
Association: gene-small molecule associations by differential expression of gene following small molecule perturbation
Measurement: gene expression by L1000 assay

Increased expression (161):
SH3BGRL RAP1GAP AMIGO2 LXN DUSP5 NR4A2 ORAI3 IGBP1 HLA-E JUND H2AC6 CXCL12 CLCA2 GRN STC1 IER5 NUPR1 KDM3A DDIT4 STC2 RND3 EIF4B TSPAN7 SPSB3 RPS14P3
PDK4 CD44 PDZK1IP1 MARCKSL1 GOLGA8B H2AC25 JUNB CCDC28A PNRC1 LETMD1 ID2 POLD4 ARMCX1 QARS NCK2 HMOX1 MARCKS GSN DEPTOR EFNA1 CCNI CRISP3 PPP1R15A CTSL INPP4B
TOMM20 GYPC SAT1 POLR1D MAFF DUSP1 1060P11.3 ERBB2 SQSTM1 ZNF277 FOXO4 NOP53 DHRS3 HSD17B11 IDS CALCOCO1 ST6GALNAC2 YPEL5 CCNG2 IGF1R GPR137B GSDMB SCD5 ABCC3 ELF3
ERBB3 PBXIP1 MTA1 TPP1 GOLGA8A NEAT1 FGFR1 MYC MAFB RPL22 WDR45 MMP7 ADM GCC2 SDCBP HES1 EGR1 ST3GAL5 RB1CC1 GADD45A PROM1 ACKR3 HECA KLF4 SIK1
BNIP3L RRAGD NAP1L1 DST KLHL24 SELENOP SORBS3 CTDSP2 RARRES1 CITED2 FXR1 ATF4 HBP1 EPS8 PCMTD2 CDK19 SNHG32 TNFAIP2 HOXC6 STAT6 PCGF2 CD163 PABPC3 RALGDS RGS10
CAMLG PIK3IP1 CIRBP TSC22D3 RPL15 KYNU LGALS8 IKBKE FAXDC2 OPHN1 IRS2 APOD NPTX2 MTUS1 SPATA20 WDTC1 FOSB BTG1 NSA2 TNFSF10 ATP9A VAT1 NFKBIA HIGD2A MXI1
H2BC5 CAMK2N1 PAN2 JUN RPL36 FOS CCNG1 EIF3F SMAD3 SYF2 DEPP1

Decreased expression (96):
SQLE CXCL13 FEN1 ATAD2 YKT6 IGKC LPL SKP2 SMCO4 MCM5 GLIPR1 ZWILCH CSE1L GBP1 MYBL1 POLE2 BAG2 CDC25A IGKV4-1 BRCA1 IMPA2 DHCR24 SNRNP25 RANBP1 CCNA2
PPP2R1B TMPO GINS1 MCM4 FAS RAD51C HSPA8 CCT2 FH MCM2 ODC1 GINS2 CCNE2 MCM10 CKB MCAM SRM RFC4 DHCR7 SERPINA1 TRIP13 COL5A1 MELK PCNA NME1
EREG MYBL2 SDF2L1 EBP MCM3 TSPYL5 PBK HELLS MAGEA3 DTL SCD POLR3K STIP1 UCHL3 CDC6 SNRPD1 LAMP3 SUV39H1 RRM2 NCAPD3 IGKV1-5 THBS1 CHORDC1 TUBG1 ZWINT
LIG1 EFEMP1 TUBB6 MCM6 SSR1 CYCS TFRC BAG3 LMNB1 FKBP14 ACOT7 PGC FABP5 CENPU SFN ACLY ALDOC FAH TYMS FKBP11 ENO1
